Organism: Homo sapiens
Source: Harmonizome dataset CMAP Signatures of Differentially Expressed Genes for Small Molecules
Set type: small molecule perturbation
Association: gene-small molecule associations by differential expression of gene following small molecule perturbation
Measurement: gene expression by microarray

Increased expression (99):
CCT6B, TMEFF1, DMBT1, IAPP, ING2, NFKBIL1, PLAU, MYOZ1, HOXC5, TASL, COPG2IT1, TLR8, PTGER3, RASGRF1, GPLD1, ZER1, AOX1, EPHB2, VAMP2, HBEGF, EGFR, HLA-DQB2, SEMA6D, ALDH1L1, TBXA2R,
EDNRA, PAK4, SEMA4G, CACNB1, PRDM2, PDLIM5, EXOSC1, CD53, MX1, VPS9D1, PRKCI, STOM, SSTR2, TNFSF4, SULT1B1, LGALS2, CFAP410, SIPA1, CASR, NAB1, PPP1R3A, IRS2, N4BP3, DDX51, PEX3,
CD3D, CNPY4, GNAT2, CD58, ADCY2, TAP2, UGT2B15, TM4SF1, FBXW10B, CDH10, SLC7A2, CD22, CFAP68, PDK4, MST1L, UBE3A, CRMP1, TTC38, AAMDC, FN1, STS, ITGB3, GNG4, LOC644450, MLXIP,
MAP4K1, SFRP5, GPATCH4, KCNIP2, ELK3, PML, SOCS7, KCNIP1, DOK4, WLS, SH3BP2, AMPH, BCL2L10, ZNF507, GNG7, NRF1, NMT2, CEP164, HBS1L, TRIM10, RPL35A, DOCK9, SLC48A1, DYNC1LI2

Decreased expression (100):
MSL3 ZNF134 IFT70A ACSL4 PLEKHA6 RPGR ZNF205 XK TRAPPC13 ZNF862 ULBP2 CCDC25 SIRAL2 C14orf93 OSMR CNN2 CHRM3 AMH LRRC23 HINFP ZNF136 PHLPP1 THBS3 ASPSCR1 DNAJB2
ZNF227 SLC37A1 ZNF329 KIF16B UNC119 SLC12A5 IMPDH1 ABCC4 BPGM IL1RAPL2 LRP5L SCN1B PDE8B MAN2C1 OTUB2 CHAC1 SEMA4D KIAA0319L CBX8 TBC1D17 PITPNM1 ARHGDIB SLC6A14 GFPT2 MBOAT2
FAAP100 PCDHA5 ITPKB SPRYD7 CIDEB HIRA CDON JMJD4 EFNA3 ISG15 MANBA MC1R CD82 USP20 KLF11 TUBA3C PRMT7 NDE1 PIK3R2 SND1-IT1 TRMT13 CINP MTERF1 SLC67A1-AS POLI
LSM14B SLC35F5 CFD PHC1 BCAS1 ZNF606 PSTPIP2 LRRC37A2 MAP1S CIC NPFFR1 ZNF778 NUP42 RBL1 TTBK2 LMNB1 RNF31 ATP7B DNAJC13 C5AR2 TMEM121 FBXO22 ARRB1 ZNF365 CCDC9

Gene list: nipecotic acid-5999
